CPC018 A549 24H-gitoxigenin-10.0
Homo sapiens, Enrichr library LINCS L1000 Chem Pert

Set type: genes differentially expressed after treatment with a drug or compound
Resource: https://clue.io/

Up-regulated or higher (80):
- AAGAB (alpha and gamma adaptin binding protein)
- ABCE1 (ATP binding cassette subfamily E member 1)
- ACTL7A (actin like 7A)
- ADCK2 (aarF domain containing kinase 2)
- AGRN (agrin)
- AKR1B1 (aldo-keto reductase family 1 member B)
- ALDH3A1 (aldehyde dehydrogenase 3 family member A1)
- ANGPT2 (angiopoietin 2)
- APOF (apolipoprotein F)
- ARHGAP33 (Rho GTPase activating protein 33)
- ARHGAP35 (Rho GTPase activating protein 35)
- ATP11A (ATPase phospholipid transporting 11A)
- ATP2C1 (ATPase secretory pathway Ca2+ transporting 1)
- ATP6V0C (ATPase H+ transporting V0 subunit c)
- ATXN10 (ataxin 10)
- AURKA (aurora kinase A)
- BHLHE40 (basic helix-loop-helix family member e40)
- BTBD7 (BTB domain containing 7)
- CALU (calumenin)
- CCND2 (cyclin D2)
- CCR9 (C-C motif chemokine receptor 9)
- CD163 (CD163 molecule)
- CEP170 (centrosomal protein 170)
- CEP57 (centrosomal protein 57)
- CEP72 (centrosomal protein 72)
- CEP85 (centrosomal protein 85)
- CHMP3 (charged multivesicular body protein 3)
- CLCA2 (chloride channel accessory 2)
- CYP2E1 (cytochrome P450 family 2 subfamily E member 1)
- DHRS7 (dehydrogenase/reductase 7)
- DUSP7 (dual specificity phosphatase 7)
- EN1 (engrailed homeobox 1)
- ERBB3 (erb-b2 receptor tyrosine kinase 3)
- ERG (ETS transcription factor ERG)
- FAM153A (family with sequence similarity 153 member A)
- GFUS (GDP-L-fucose synthase)
- HNRNPAB (heterogeneous nuclear ribonucleoprotein A/B)
- HTR3A (5-hydroxytryptamine receptor 3A)
- HUS1 (HUS1 checkpoint clamp component)
- IER3IP1 (immediate early response 3 interacting protein 1)
- IGFBP6 (insulin like growth factor binding protein 6)
- IGHM (immunoglobulin heavy constant mu)
- IL12A (interleukin 12A)
- IPO9 (importin 9)
- JPT2 (Jupiter microtubule associated homolog 2)
- KANSL2 (KAT8 regulatory NSL complex subunit 2)
- KBTBD11 (kelch repeat and BTB domain containing 11)
- KHDRBS2 (KH RNA binding domain containing, signal transduction associated 2)
- LGI2 (leucine rich repeat LGI family member 2)
- LGR4 (leucine rich repeat containing G protein-coupled receptor 4)
- MAP4K5 (mitogen-activated protein kinase kinase kinase kinase 5)
- MTCL1 (microtubule crosslinking factor 1)
- NOX4 (NADPH oxidase 4)
- NPAS2 (neuronal PAS domain protein 2)
- NPC1 (NPC intracellular cholesterol transporter 1)
- NPHP4 (nephrocystin 4)
- NUBP2 (NUBP iron-sulfur cluster assembly factor 2, cytosolic)
- PARM1 (prostate androgen-regulated mucin-like protein 1)
- PIK3R4 (phosphoinositide-3-kinase regulatory subunit 4)
- PIP (prolactin induced protein)
- PNOC (prepronociceptin)
- POFUT2 (protein O-fucosyltransferase 2)
- POLE2 (DNA polymerase epsilon 2, accessory subunit)
- PPP2R5D (protein phosphatase 2 regulatory subunit B'delta)
- PRKX (protein kinase cAMP-dependent X-linked catalytic subunit)
- PRPF18 (pre-mRNA processing factor 18)
- PRR16 (proline rich 16)
- RAB11FIP2 (RAB11 family interacting protein 2)
- RARB (retinoic acid receptor beta)
- SH3BP5 (SH3 domain binding protein 5)
- TAF6 (TATA-box binding protein associated factor 6)
- TANK (TRAF family member associated NFKB activator)
- TAX1BP1 (Tax1 binding protein 1)
- TBC1D1 (TBC1 domain family member 1)
- TCF12 (transcription factor 12)
- TDRD3 (tudor domain containing 3)
- TNFAIP8 (TNF alpha induced protein 8)
- TNK2 (tyrosine kinase non receptor 2)
- XBP1 (X-box binding protein 1)
- ZSCAN12 (zinc finger and SCAN domain containing 12)

Down-regulated or lower (50):
CPOX NFE2L2 ZWILCH ANKRD36BP2 ZSCAN5A RAB11B EDEM1 EXO5 ITCH CDK19 DNTTIP2 NPEPL1 MELK HTATSF1 HDGFL3 EPHA3 RSU1 RFC2 DOCK6 AGL ZSWIM1 TSPAN6 PLSCR1 SMC4 SNHG20
TOP2A CIB2 ABCA3 ENPP1 PRB1 RAI14 CDC14B PRKACA AGGF1 ZXDC ZWINT DNAH17 GRIN2C STX1A ZXDB CDC42BPA GFI1B MSX1 CEP290 MAPK13 AAK1 NTRK2 FAM174B PTGES EIF4B
